Gene list: BRD-K98944347
Species: Homo sapiens
Database: Harmonizome dataset LINCS L1000 CMAP Chemical Perturbation Consensus Signatures
Set type: small molecule perturbation
Association: gene-small molecule associations by differential expression of gene following small molecule perturbation
Measurement: gene expression by L1000 assay

Increased expression (279):
MSRA, NPY6RP, F2RL2, STARD13, TEX10, PSMD8, ATP5PO, SERTAD3, KCNA4, SLC12A3, FMO4, ATF6, DIPK2B, NEURL1, COX7A2, COQ10B, PGRMC1, HAO2, DAB2, ACKR2, CFDP1, DYNC1I2, GDNF, PSMD7, TXN,
CCL2, CUBN, SLCO2B1, CCNC, CPM, SLIRP, ADAMTS12, RPA3, CTSC, ATP5MC2, GPR52, TTC22, UQCRC2, PTMA, SCCPDH, PDCD6, PSMD14, NAP1L1, HDAC11, FMO1, RNF39, CCL22, LIMS1, LAMTOR3, CD164,
RNF185, P2RY14, PTPRO, PDCD1LG2, YWHAB, SCIN, SYT2, HJURP, ORC3, PNRC1, ELP3, PPIC, ACVR2B-AS1, VPS53, EYA3, NHEJ1, PDE3A, RHOH, RPS27L, OR2C1, MT4, KRTAP5-8, ARPC3, FTO, RSL1D1,
C1QBP, MAIP1, HILPDA, NDUFB3, HOXB7, UGT2B28, LYVE1, ITFG1, MMP26, RB1, SLC17A5, GGT5, A2M, RACK1, PSMC4, MDH1, MDM2, PPCS, LIMD1, GTF2H1, RPL23AP32, PSMA7, NDUFAB1, RASGRF1, BEX1,
STRA6, DARS1, PFKFB4, SLC22A6, DNAJC10, GBA3, TMPO, PCDHGB5, VDAC1, OLAH, MRPS16, SNRPE, ODAD2, NIPAL2, FPR3, ATG7, SDHB, PFDN4, NPR3, FLVCR2, CYB5A, DYNLT3, ZNF207, CCT5, DPH5,
PLIN2, BFAR, RBMS1, HOXA4, LSM3, SUB1, EEF1B2, PXMP2, H2BC3, SGPP1, ATG5, BDH2, FEZ2, TPRKB, PTPRB, EML4, RFTN1, FAR2, CLIC4, ADGRL3, ICAM1, ATP5MC3, ATP5F1C, MYCBP, GIGYF2,
CD59, CCNP, ART1, TRADD, THRAP3, MPL, RAB5A, ABCB1, EIF3M, SFTPC, ACE2, HIBCH, PSME3IP1, BIRC3, TOMM22, OLA1, UBE2K, PHYHIP, PDCD5, HS1BP3, CD1A, PIGG, ARHGAP15, GPHN, CD34,
COX7B, WDR45B, ATP5ME, OSTM1, OR52A1, COPZ2, NPHS2, DNAJC7, DAZAP2, SLC25A40, SERPINA1, HOXA5, ACE, PAQR6, RALB, TRAF1, RENBP, MXD3, NDUFB6, RMND1, PON2, CHST5, TANK, SLC5A5, XRCC2,
NUTF2, CYB561, MOB4, SSX7, HSPE1, CHMP2A, LYRM2, STRN, BBOX1, MRPL19, ADAT1, CHRNA9, ATP5PD, MAGEH1, TMEM50A, POLE3, CACNA1F, PLEKHJ1, POM121L2, TFG, C1orf54, DDT, JPT2, EIF3K, LOC202181,
MDM4, PARM1, SSR3, GNG10, TMEM140, APAF1, MBTD1, KLF3, SHBG, COXFA4, DENND2D, OSGEPL1, RRH, DR1, UBE2J1, GHITM, KIF5A, CYP19A1, RBM3, RTF2, SFRP1, PHLPP2, TNFSF10, P2RX4, OR7A5,
PXMP4, SP110, LAGE3, FRMD1, ZC3H7B, HTR3A, TMEM176A, ERAP2, PTP4A1, PECR, SKAP2, TXNL1, LYRM9, EEF1E1, SH3GLB1, SLC30A9, CEP41, MPHOSPH6, NDUFA1, SFTPB, ENOSF1, RAB1A, AK5, CCL13, LUZP2,
JAKMIP2, TRMO, POP5, NEUROD6

Decreased expression (226):
SLC14A1, NKX3-1, NLRP3, DESI1, CD1D, BRDT, INTS8, KLK3, PPP2R3B, TSBP1, XRCC6, FRAT1, TMPRSS2, ZNF606, ASCC2, TSSK1B, CFP, IFNW1, CCN5, DDX4, KLK2, NIT1, RBM38, ZDHHC8BP, CD300C,
CYLC2, RBCK1, COL16A1, KRT13, UBOX5, TDRKH, MROH7, ANKEF1, FGR, STIM1, IL17A, FOXA1, SLCO1B3, MN1, ZNF813, INTS15, MAD1L1, SOX30, CRYBA2, HGFAC, PSME4, TCF20, ZSCAN31, ADAM29, BPGM,
ASB6, MTOR, KRT24, RPIA, MYO3A, ERMP1, NAA50, F2, MORC2, DPM3, SKIC2, ZNF287, RGS14, EXTL3, CDC25A, GTF3C1, COLGALT1, CELA2B, OR1A2, PAK2, TMEM121, CCDC88C, FGF7, AHSP, ALAS2,
RNF216, SHCBP1L, ZBBX, PLEKHF1, KANK1, MAP4K5, FXR2, TRMT44, PAPOLB, GMPR, NID1, KLC1, PHLDA2, PF4V1, PRF1, KLRF1, BRD1, RHBDD3, SLC25A31, DNASE1, POMZP3, LFNG, ADA, CLOCK, VPS16,
CT62, CADM1, USP20, TRAPPC8, ZNF266, SMCO4, EPHX2, ATOSB, STK38L, REG3A, TKTL1, FAT2, EPB42, PHKA2, TM9SF2, TTC4, TSPAN4, NDRG1, OR7A10, RHCG, GLI3, SLC36A1, CDC42EP3, CTIF, PWWP3A,
IGFBP1, ACOXL, DHX34, RANBP3, MAPKBP1, ERBB4, LDHAL6B, OBI1, IL4, ARHGAP6, TCP11, CLPB, ARHGAP28, MFN2, IL3, ANKRD7, PDZRN4, ATP8A2, LRP2BP, SOX15, ZNF185, JAG1, TEX30, CRHR1, KIAA0930,
ZNF415, RS1, CSTA, IL1RN, INS, DCAF15, MYT1, MXRA7, FAM169A, ZNF177, CEP72, POLD2, ETV2, GNAT1, CCPG1, ADCY8, NUP155, TULP2, STK3, PSMD5, KNL1, CKMT2, MKRN1, FECH, EPHA3,
SPOUT1, GID4, TOP3B, GEMIN4, SOCS2, BIK, MTMR10, ALG6, GCM2, SMURF1, FEZ1, ACP3, SLC27A5, IFT56, SIRT4, OGFOD2, EFHC2, IL26, MYO10, ARIH2, SLC1A5, CYP2E1, LMNA, SPA17, ADGB,
IFNA1, OPLAH, WNT3, IRF3, NPHP4, IL23A, PARP1, RXRB, LRRC47, LGR4, TBK1, SEPTIN7, MAP3K4, ZBTB48, DHX30, UBXN6, BRD9, TSKS, TBX21, HOXD10, SLC4A1, ARG2, HBD, KLK11, ZNF556,
NOTCH2
